Organism: Homo sapiens
Source: Harmonizome dataset LINCS L1000 CMAP Signatures of Differentially Expressed Genes for Small Molecules
Set type: small molecule perturbation
Association: gene-small molecule associations by differential expression of gene following small molecule perturbation
Measurement: gene expression by L1000 assay

Increased expression (67):
- 1060P11.3
- ACKR3 (atypical chemokine receptor 3)
- ACTA1 (actin alpha 1, skeletal muscle)
- ACTC1 (actin alpha cardiac muscle 1)
- ADH1B (alcohol dehydrogenase 1B (class I), beta polypeptide)
- ASPN (asporin)
- BAMBI (BMP and activin membrane bound inhibitor)
- BEX1 (brain expressed X-linked 1)
- BST2 (bone marrow stromal cell antigen 2)
- C3 (complement C3)
- C6orf62 (chromosome 6 open reading frame 62)
- CADM1 (cell adhesion molecule 1)
- CCL20 (C-C motif chemokine ligand 20)
- CFLAR (CASP8 and FADD like apoptosis regulator)
- CXCL10 (C-X-C motif chemokine ligand 10)
- CXCL2 (C-X-C motif chemokine ligand 2)
- DEFB1 (defensin beta 1)
- DEPTOR (DEP domain containing MTOR interacting protein)
- DES (desmin)
- EFNA1 (ephrin A1)
- ENPP2 (ectonucleotide pyrophosphatase/phosphodiesterase 2)
- EXOSC4 (exosome component 4)
- FGFR2 (fibroblast growth factor receptor 2)
- FHL1 (four and a half LIM domains 1)
- FILIP1L (filamin A interacting protein 1 like)
- GATM (glycine amidinotransferase)
- GPNMB (glycoprotein nmb)
- GPRC5A (G protein-coupled receptor class C group 5 member A)
- GPRC5B (G protein-coupled receptor class C group 5 member B)
- GSN (gelsolin)
- GSTM3 (glutathione S-transferase mu 3)
- HSPB7 (heat shock protein family B (small) member 7)
- ICAM1 (intercellular adhesion molecule 1)
- ID4 (inhibitor of DNA binding 4)
- IFI27 (interferon alpha inducible protein 27)
- IL1R1 (interleukin 1 receptor type 1)
- IRF9 (interferon regulatory factor 9)
- KLF9 (KLF transcription factor 9)
- LGR5 (leucine rich repeat containing G protein-coupled receptor 5)
- LPL (lipoprotein lipase)
- MAGEA3 (MAGE family member A3)
- MDK (midkine)
- MEIS2 (Meis homeobox 2)
- MGP (matrix Gla protein)
- NAV2 (neuron navigator 2)
- NDRG2 (NDRG family member 2)
- NEB (nebulin)
- NEDD9 (neural precursor cell expressed, developmentally down-regulated 9)
- PFKFB3 (6-phosphofructo-2-kinase/fructose-2,6-biphosphatase 3)
- PLPP3 (phospholipid phosphatase 3)
- PPP1R3C (protein phosphatase 1 regulatory subunit 3C)
- ROBO1 (roundabout guidance receptor 1)
- SCD (stearoyl-CoA desaturase)
- SERPINF1 (serpin family F member 1)
- SLPI (secretory leukocyte peptidase inhibitor)
- SORBS1 (sorbin and SH3 domain containing 1)
- SULF1 (sulfatase 1)
- TACSTD2 (tumor associated calcium signal transducer 2)
- TCIM (transcriptional and immune response regulator)
- TNNC2 (troponin C2, fast skeletal type)
- TNNT1 (troponin T1, slow skeletal type)
- TNS1 (tensin 1)
- TPP1 (tripeptidyl peptidase 1)
- TSPAN7 (tetraspanin 7)
- TTN (titin)
- VLDLR (very low density lipoprotein receptor)
- WFDC2 (WAP four-disulfide core domain 2)

Decreased expression (28):
EIF1AX ITGB5 RBM3 TSPAN4 CD200 STAG2 FABP5 PCDH9 LXN EGR1 TBX2 VCAN MAP7 DKK1 ITGA6 ZBTB38 ANXA10 ELK3 F2RL1 POU2AF1 IARS2 FOSL1 FAM3C F2R SPINK2
RBM25 NAP1L1 GLRX

Gene list: BRD-K37687095_AZD-8330_HA1E_24_h_10_um
